Set: AC-17-PC87_0.01uM
Species: Homo sapiens
Database: Harmonizome dataset NIBR DRUG-seq U2OS MoA Box Gene Expression Profiles
Description: Dose=0.01uM, Chk2 Inhibitor II targeting CHEK2 (Novartis, 9969021)
Link: https://pubchem.ncbi.nlm.nih.gov/compound/9969021
Set type: drug perturbation
Association: gene-drug perturbation associations by differential expression of gene following drug perturbation
Measurement: gene expression by RNA-seq

Increased expression (25):
- UBA52 (ubiquitin A-52 residue ribosomal protein fusion product 1)
- TMEM258 (transmembrane protein 258)
- CRYAB (crystallin alpha B)
- MCM4 (minichromosome maintenance complex component 4)
- COX7C (cytochrome c oxidase subunit 7C)
- GADD45GIP1 (GADD45G interacting protein 1)
- RPS13 (ribosomal protein S13)
- UBB (ubiquitin B)
- FAU (FAU ubiquitin like and ribosomal protein S30 fusion)
- UQCR10 (ubiquinol-cytochrome c reductase, complex III subunit X)
- ANXA2 (annexin A2)
- RHOG (ras homolog family member G)
- PHPT1 (phosphohistidine phosphatase 1)
- TIMP1 (TIMP metallopeptidase inhibitor 1)
- TRMT112 (tRNA methyltransferase activator subunit 11-2)
- CST3 (cystatin C)
- MRPL14 (mitochondrial ribosomal protein L14)
- PPDPF (pancreatic progenitor cell differentiation and proliferation factor)
- LGALS1 (galectin 1)
- C19orf33 (chromosome 19 open reading frame 33)
- RPL35 (ribosomal protein L35)
- RPL19 (ribosomal protein L19)
- XAGE1A (X antigen family member 1A)
- RPS7 (ribosomal protein S7)
- PSMC3 (proteasome 26S subunit, ATPase 3)
